FGFR3 KD human GSE41035 sample 1019
Homo sapiens, Enrichr library Gene Perturbations from GEO

Study: GSE41035
Set type: genes differentially expressed after knockdown, knockout, mutation or overexpression of the named gene
Resource: http://www.ncbi.nlm.nih.gov/geo/

Up-regulated or higher (263):
ABCG2, ADA, ADH1C, ALDH3B2, AMY1A, ANKRD6, ANO1, ANXA3, ARRDC3, ASIC3, ASL, AZU1, BAMBI, BASP1, BDH2, BEAN1, BEX2, BEX4, BLNK, BMP2, BTG2-DT, C11orf65, C12orf75, C17orf75, C1QBP,
C8orf48, CA2, CAMKMT, CAPN14, CAPS2, CAPZA3, CBX3P2, CD109, CD55, CEP83, CFAP126, CFAP263, CFD, CIPC, CLCA2, CLCA4, CLIC3, CMTM3, CNTN3, COL5A1, COXFA4L3, CRISP3, CSGALNACT1, CSTA, CXCL13,
CYP11A1, DCAF17, DEPDC4, DLX6, DMKN, DNAJC10, DNAJC6, DOCK11, DPEP2, DRD1, DSG1, EDN2, EFCAB10, EGFL6, EHHADH, EMX2, ENPP4, ENPP5, EOGT, ERCC2, EYA2, F8, FABP5, FAM171B, FAM229B,
FGF13, FGF7, FGFBP1, FGFBP2, FIS1, FJX1, GABBR2, GABRP, GDF1, GKN1, GSDMD, GSTA1, H3C7, HCG11, HCLS1, HDX, HEPACAM2, HLA-DRB3, HSPA2, HTR1B, ICAM3, ID2, ID4, IFI27, IFI6,
IFT70A, INAFM2, INTS6-AS1, INTU, KBTBD4, KCND2, KCNK5, KIFAP3, KRT14, KRT20, KRT33A, LAMTOR4, LDHD, LEMD1, LGALS1, LGR5, LHFPL5, LINC00467, LINC00470, LINC00619, LINC00622, LINC01393, LINC01555, LINC01619, LINC02209,
LINC02901, LIPG, LOC100128694, LOC100130268, LOC100130744, LOC100132025, LOC100506318, LOC100506819, LOC100506935, LOC100507455, LOC100507525, LOC101060019, LOC101928700, LOC102606465, LOC286126, LOC441179, LOC645485, LOC729680, LPAR3, LPAR5, LPP-AS2, LRG1, LRIF1, LRRC70, LRRN1,
LY6D, LY6G5C, LY96, MAGI2, MARCHF2, MATN3, MDK, MEIG1, MIPEP, MMP1, MOB1B, MPC2, MPV17, MSMB, MT1X, NAALADL2, NAP1L5, NCEH1, NGFR, NME4, NRAS, ODC1, OLR1, OSTM1, OXGR1,
PADI3, PALM2AKAP2, PCAT6, PCDHB14, PIERCE2, PKIB, PLA2G2A, PLAGL1, PLAU, PLSCR4, POGLUT3, PPBP, PROS1, PRR7, PRSS12, PRXL2C, PTPRG, PWWP3B, PYCARD, RAB31, RAPGEF4, RBM24, RGPD6, RGS2, RNASE4,
RNF157-AS1, RRAGB, RWDD4, RYR1, S100A7, SACS, SAT1, SDK1, SDSL, SEC63, SEMG1, SERPINB2, SERPINH1, SHISA2, SHISA5, SLC13A4, SLC24A3, SLC25A43, SLC27A4, SNHG9, SPINK4, SQOR, STARD4, SUSD5, SYBU,
TAPBPL, TBPL1, TCEAL8, TCERG1L, TET1, TM7SF2, TMEM117, TMEM205, TMEM225B, TMEM45A, TMEM52B, TMEM79, TOB1-AS1, TOX3, TRPC1, TRPC5OS, TSPAN8, UBE2E2, UCN, UCP2, USP26, USP45, WIPF1, WIPI1, WLS,
ZBBX, ZFP3, ZFPM2, ZNF229, ZNF251, ZNF256, ZNF383, ZNF480, ZNF596, ZNF616, ZNF749, ZNF883, ZNRF3

Down-regulated or lower (337):
FKSG49, TACC3, LOC100289336, WNT7A, NCAPG, MIR646HG, ANKRD36B, ZWINT, TMT1A, GOLGA8B, CHMP4B, DPY19L2P2, ZNF207, UNC45B, NAP1L2, SMG1P3, SIM2, FLJ38717, MAMDC2, FAM221A, ASAP1, NT5E, LOC100131860, CDT1, GMFG,
NKX2-8, LINC00537, MORF4L2, TUBB6, SRSF4, ZNF367, C14ORF181, GOLGA4, SH2D3A, LOC100509533, CCZ1B, TAF15, CPLX2, VMP1, AP1S1, MACC1, LOC100510649, FAM161B, SMA4, LAMA5, PCLAF, FOXR1, RGS17, LINC01002, CFAP276,
KIFC3, DMBT1, AMOT, GTF2H3, TOX2, MT-ND6, KIF18B, ACYP1, LOC91450, GATC, GAS2L3, PBK, GREP1, HOXB8, MYO19, SLC24A5, EPSTI1, TOP2A, ZNF692, LOC100129104, BRCA2, PNISR, TRA2A, ISX, HAMP,
SCAF4, RSRP1, GBP4, HNRNPU, PTPN13, LOC100131541, ZNF431, TAPT1-AS1, LOC100507625, CDC42-IT1, GOLGA8H, PCDHB5, RUSC1-AS1, CDC7, FRMD6-AS1, IFI44L, NR2F2-AS1, LOC100506966, MCM2, ANKRD20A9P, IGHV1-69, POLQ, CLDN14, LOC202025, LRRC55,
CDCA7, IGLV2-23, MIS18BP1, PCDHGB5, FAM106A, TSIX, SEMA3A, NUTM2A-AS1, KIF28P, DAPL1, XRCC2, NPIPB3, GABRE, GPNMB, MALAT1, RFX6, LINC01432, MXD3, ARMCX3, PDXDC2P, NBPF12, PCDHGA4, MAGEB1, DGCR5, GUSBP3,
EPHX4, ARHGAP33, CD177, NCF2, ZDHHC8BP, GOLGA8A, ZNF652, ATAD2, CFAP57, C5AR1, LOC728061, SOS1-IT1, ANKRD20A2P, NUSAP1, PMS2P9, AMH, KRT6A, RPL37A, ZNF83, PCDHB2, EIF3C, LOC100505727, GSAP, BRIP1, CD180,
SYNC, FAM3C, SPDYE1, C6orf141, LOC100289333, LOC100131564, C1RL, GUSBP15, PA2G4P4, PLAT, TRMT13, COPG2IT1, LOC100288123, LMNB1, WASIR1, ITGA9-AS1, DNA2, CEACAM6, LOC441259, SORL1, H19, LOC339862, N4BP2L2, LOC149401, ADGRF2P,
LOC100996255, PRR11, PGF, LOC439938, LDHAL6A, LOC100190986, NBPF10, EMILIN3, FNDC4, SPC25, SLC22A3, KRT3, LOC440983, SUZ12P1, MCM4, LOC100506395, AFAP1L2, ITGBL1, ZNF321P, WSB2, DKFZP586B0319, LOC101927138, PCK1, OPHN1, RALGAPA2,
DSPP, PLGLB1, HERC2P9, LOC727820, KIAA0894, HNRNPA2B1, POTEM, LOC100506076, CMKLR2, NEAT1, ITGB7, LOC100505711, LOC100128288, EMC3-AS1, XIST, MAGEA1, HOXB5, FTX, NUMBL, RBM14-RBM4, LOC101929116, KLF3-AS1, NID1, GALM, LINC00597,
RRM2, AASS, DLST, LOC100134445, NETO2, MIR181A2HG, POGZ, ID2B, LINC01000, MT-CO1, REEP1, LOC100272216, CYP3A5, NPIPB5, ASAP1-IT2, LOC100506828, CCL20, PLBD1, LOC100128868, AKR1C4, TMEM88, SLC35D4, ZBTB20-AS1, EPR1, CENATAC,
SMCR5, LINC01355, POLR2J2, PILRB, GAPDHP62, ZNF785, CD40, METTL3, AKAP9, H4C3, KIF15, GCNA, KAT2A, MED18, CENPK, LCP1, SH3BGRL, PTPRK, LDOC1, GTSE1, LOC642846, LINC02076, SIRT2, HPGD, LOC114224,
HELLS, IQCC, SLC15A1, SHCBP1, MYL2, POLE, FAR2P2, KIF23, SRD5A2, LOC100510009, LOC729218, CLEC2B, LOC100507281, AGAP4, DHRS9, EHBP1L1, ESPL1, TNFSF15, LIMS3-LOC440895, LOC100506501, KCNA7, PALM3, AHSA2P, GOLGA6L5P, ANP32A-IT1,
ITGB4, U2AF1, CYP24A1, VNN2, PODNL1, AOC1, MUC16, OVOS2P, LOC729164, NDN, TOP6BL, ADGRG4, LOC100507153, ARL17B, VPS37A, NFKBIZ, LINC00342, H2BC8, TCF7, DTL, MEIS3P1, HHCM, PYROXD2, LOC145474, ASF1B,
ICAM5, DAPK1-IT1, FOXM1, SLC20A1, F5, DCP1B, TFPI2, LILRP2, C16orf54, SMR3A, LOC100509649, ITGA2
